CEBPA KO MOUSE GSE61468 CREEDSID GENE 1476 UP
Mus musculus (genes given as human orthologs), ChEA3 benchmark signatures

Content: genes that go up after a single transcription factor is knocked out, knocked down or overexpressed (GEO study)

Genes (238):
THSD1, CTXN1, P2RY10, KDM5D, ENTREP3, MCOLN3, SLC22A3, CD7, ASB14, OAS2, SVIL, HMGA2, XCL1, ZFPM1, GADD45B, CCNG2, RBPMS2, H1-2, CD96, CAPN5, RNF125, FYB1, USP22, AVL9, PER1,
REL, CXCL10, ATF3, PLSCR1, PITPNC1, CYP2R1, GNB4, LAX1, ZFHX3, HES1, ROBO3, MYCN, PCDH7, ITM2A, QRFP, MFSD2B, SNORD14E, STK17B, UPP1, MIR20A, HSPA1B, MAP2K3, BCOR, ZFP36L1, CCNL1,
PPP1R15A, HIVEP2, DUSP16, HEMGN, SLC15A2, DPP4, NLRC3, SCIN, JUP, IL2RG, ID3, SAMD9L, MPL, ARPP21, GIMAP1, RTP4, SKIL, CD244, PLCG1, UTY, CYSLTR2, GNA14, JUND, IER2, PIM1,
ADGRL2, MAFF, JUNB, LPCAT2, ZCWPW1, WDR45B, KLF10, GCH1, SERTAD1, BTG1, DNAJC6, CALCRL, AFF3, KDM5A, MARCKS, CAPN2, TNFAIP3, IL18R1, MARCKSL1, TNIK, CD72, ANXA4, CYTIP, TRIM13, ARHGAP18,
NOL4L, ARL5B, NRGN, KLF6, ZBTB10, RABGEF1, RNF19B, MAFK, DDAH2, LILRB4, DNTT, DAPK1, RAB5A, CXCL2, NFKBIA, TCF7, DUSP4, SERPINI1, ERBIN, TRGV2, PDK2, MCTP2, DDX3Y, FBXO33, MAPK6,
BCL3, KDM6B, SIPA1L1, MEX3A, FAM110C, TNFRSF12A, S1PR1, ARHGAP6, ZFP36, PLK3, EGR1, IER5, EGR2, AFF4, PLK2, INPP4B, SMIM3, DNAJB4, GIMAP6, CREBRF, FNBP1L, LCK, IL2RB, RNF180, PRKCQ,
ARHGAP10, TUBA8, FGF3, BHLHE40, RGS1, RELB, NFKBIZ, PLXDC2, SDC2, NFAT5, PHLDA1, PIM2, RORA, ZEB1, ST8SIA6, TOX, LAT, RNF19A, DKKL1, ADAM30, PDE3B, CTSW, CSRNP1, PLEKHO2, XRCC5,
MDGA1, SMAD7, ARHGAP12, JUN, ING2, CYP11A1, DNAJB1, GEM, SLAMF1, TPM1, LAT2, OSBPL1A, FOSB, SEPTIN1, CABYR, SLC14A1, CPA3, PELI1, CEBPG, EYA2, GIMAP5, RASGEF1B, PGLYRP2, IL1R2, SLC18A2,
ALS2, DUSP10, ANGPT1, PRKCA, IL33R, CCL5, PDGFRB, CMAHP, BTG2, CHL1, NFKBIE, MYO10, SPNS2, PARM1, LAG3, RAB37, SYTL4, CLEC4E, GRAMD1A, SRGAP3, GZMB, CLNK, F2R, RIGI, PTMS,
CD69, MEIS1, CISH, CCDC125, INSL6, PDE4B, DUSP6, DOK2, EID3, MIR17, SLC7A8, CDC14A, SELENOP
